Gene set: BRD-K61717269_-666_HT29_6.0_h_10.0_um
Species: Homo sapiens
Database: Harmonizome dataset LINCS L1000 CMAP Signatures of Differentially Expressed Genes for Small Molecules
Set type: small molecule perturbation
Association: gene-small molecule associations by differential expression of gene following small molecule perturbation
Measurement: gene expression by L1000 assay

Increased expression (111):
- EGR1 (early growth response 1)
- MTHFD2 (methylenetetrahydrofolate dehydrogenase (NADP+ dependent) 2, methenyltetrahydrofolate cyclohydrolase)
- JUND (JunD proto-oncogene, AP-1 transcription factor subunit)
- CHIC2 (cysteine rich hydrophobic domain 2)
- ZFP36L1 (ZFP36 like 1 zinc finger CCCH-type)
- SERTAD2 (SERTA domain containing 2)
- IER2 (immediate early response 2)
- INHBE (inhibin subunit beta E)
- XBP1 (X-box binding protein 1)
- DUSP1 (dual specificity phosphatase 1)
- SHMT2 (serine hydroxymethyltransferase 2)
- MAP1LC3B (microtubule associated protein 1 light chain 3 beta)
- KDM3A (lysine demethylase 3A)
- MAFF (MAF bZIP transcription factor F)
- TRIB3 (tribbles pseudokinase 3)
- HBEGF (heparin binding EGF like growth factor)
- DDIT3 (DNA damage inducible transcript 3)
- JUNB (JunB proto-oncogene, AP-1 transcription factor subunit)
- NR4A1 (nuclear receptor subfamily 4 group A member 1)
- FOSB (FosB proto-oncogene, AP-1 transcription factor subunit)
- STAR (steroidogenic acute regulatory protein)
- DUSP6 (dual specificity phosphatase 6)
- GADD45A (growth arrest and DNA damage inducible alpha)
- KRT6A (keratin 6A)
- FOXO3 (forkhead box O3)
- TSPAN5 (tetraspanin 5)
- RPS4Y1 (ribosomal protein S4 Y-linked 1)
- DDIT4 (DNA damage inducible transcript 4)
- PHLDA1 (pleckstrin homology like domain family A member 1)
- STK17A (serine/threonine kinase 17a)
- INHBA (inhibin subunit beta A)
- BMP2 (bone morphogenetic protein 2)
- SLC7A11 (solute carrier family 7 member 11)
- EZR (ezrin)
- DLK1 (delta like non-canonical Notch ligand 1)
- SLC38A1 (solute carrier family 38 member 1)
- BTG1 (BTG anti-proliferation factor 1)
- CD24 (CD24 molecule)
- PFKFB3 (6-phosphofructo-2-kinase/fructose-2,6-biphosphatase 3)
- SARS1 (seryl-tRNA synthetase 1)
- JUN (Jun proto-oncogene, AP-1 transcription factor subunit)
- MXI1 (MAX interactor 1, dimerization protein)
- RNMT (RNA guanine-7 methyltransferase)
- EFHD1 (EF-hand domain family member D1)
- CKB (creatine kinase B)
- HILPDA (hypoxia inducible lipid droplet associated)
- HERPUD1 (homocysteine inducible ER protein with ubiquitin like domain 1)
- IER5 (immediate early response 5)
- TSC22D3 (TSC22 domain family member 3)
- FOSL1 (FOS like 1, AP-1 transcription factor subunit)
- ARHGEF2 (Rho/Rac guanine nucleotide exchange factor 2)
- HK2 (hexokinase 2)
- RCBTB2 (RCC1 and BTB domain containing protein 2)
- GRK5 (G protein-coupled receptor kinase 5)
- BNIP3L (BCL2 interacting protein 3 like)
- ATF3 (activating transcription factor 3)
- EGR3 (early growth response 3)
- BHLHE40 (basic helix-loop-helix family member e40)
- TXNIP (thioredoxin interacting protein)
- NFIL3 (nuclear factor, interleukin 3 regulated)
- ASNS (asparagine synthetase (glutamine-hydrolyzing))
- SLC16A3 (solute carrier family 16 member 3)
- CLIC4 (CLIC family member 4)
- TRIB1 (tribbles pseudokinase 1)
- NUPR1 (nuclear protein 1, transcriptional regulator)
- VEGFA (vascular endothelial growth factor A)
- PHLDA2 (pleckstrin homology like domain family A member 2)
- ZFP36 (ZFP36 zinc finger CCCH-type)
- ENO2 (enolase 2)
- HSPA13 (heat shock protein family A (Hsp70) member 13)
- SPAG4 (sperm associated antigen 4)
- KLF10 (KLF transcription factor 10)
- ISG20 (interferon stimulated exonuclease gene 20)
- COXFA4L2 (cytochrome c oxidase hypoxia associated subunit FA4L2)
- DDX3Y (DEAD-box helicase 3 Y-linked)
- ALDOC (aldolase, fructose-bisphosphate C)
- INPP1 (inositol polyphosphate-1-phosphatase)
- KLF4 (KLF transcription factor 4)
- NDRG1 (N-myc downstream regulated 1)
- PPP1R15A (protein phosphatase 1 regulatory subunit 15A)
- RIOK3 (RIO kinase 3)
- PRNP (prion protein (Kanno blood group))
- VLDLR (very low density lipoprotein receptor)
- FOS (Fos proto-oncogene, AP-1 transcription factor subunit)
- LDLR (low density lipoprotein receptor)
- RNASET2 (ribonuclease T2)
- PTHLH (parathyroid hormone like hormone)
- TNFAIP3 (TNF alpha induced protein 3)
- IER3 (immediate early response 3)
- DUSP5 (dual specificity phosphatase 5)
- ATF4 (activating transcription factor 4)
- MCL1 (MCL1 apoptosis regulator, BCL2 family member)
- KRT19 (keratin 19)
- BEX1 (brain expressed X-linked 1)
- CARS1 (cysteinyl-tRNA synthetase 1)
- SPRED2 (sprouty related EVH1 domain containing 2)
- EGLN3 (egl-9 family hypoxia inducible factor 3)
- P4HA1 (prolyl 4-hydroxylase subunit alpha 1)
- CDKN1A (cyclin dependent kinase inhibitor 1A)
- FHL2 (four and a half LIM domains 2)
- PMAIP1 (phorbol-12-myristate-13-acetate-induced protein 1)
- AK4 (adenylate kinase 4)
- FHL1 (four and a half LIM domains 1)
- FBN2 (fibrillin 2)
- STC2 (stanniocalcin 2)
- PPARD (peroxisome proliferator activated receptor delta)
- MAN1A1 (mannosidase alpha class 1A member 1)
- CCNG2 (cyclin G2)
- BACH1 (BTB domain and CNC homolog 1)
- PPP1R3C (protein phosphatase 1 regulatory subunit 3C)
- IL1A (interleukin 1 alpha)

Decreased expression (31):
1060P11.3, ALDH1A1, ANPEP, ATF5, AURKA, B3GNT1, BMP4, CCNA2, CCNF, CDC25B, CDKN2C, FABP5, GATA2, GTF3A, HOXA10, HSPA1A, HSPA8, KIF20A, MGLL, MLEC, NACC2, NUP62, PCDH9, PEBP1, PLK1,
PON2, REPIN1, RRS1, TOP2A, TXN, UBE2C
